# Gcn5 Myc-Induced B-Cell Lymphomagenesis GSE154108 1

Organism: Mus musculus
Source: Enrichr library RNAseq Automatic GEO Signatures Mouse
Set type: genes differentially expressed between conditions of a GEO RNA-seq study

Up-regulated or higher (250):
Aatf, Acot7, Adk, Agpat5, Akap1, Akap12, Akap17b, Aldh2, Amd1, Ampd2, Anp32b, Arvcf, Asns, Ass1, Atic, Atp2a2, Bcl7a, Bdh1, Bhlhe41, Bri3bp, Bsn, Bzw2, C1qbp, Cad, Canx,
Caprin1, Cbx2, Ccnd1, Cct2, Cct3, Cct4, Cct5, Cct7, Cct8, Cdca7, Cdca7l, Cdk6, Cenpf, Col5a3, Ctps1, Dctd, Ddx21, Dis3, Dkc1, Dpy19l1, Dstn, E2f2, Eef1a1, Eef1b2, Eef1e1,
Eef1g, Eef2, Eif1a, Eif2a, Eif2s2, Eif3b, Eif3e, Eif3h, Eif4a-ps4, Eif4b, Eif5a, Ezh2, Fam185a, Fam53b, Fasn, Fbl, Fem1b, Galnt7, Gemin5, Gid4, Glrx3, Gm10052, Cycs, Gm10275, Gm15500,
Gm7536, Gnl3, Got1, Gpatch4, Gsto1, Gtf2i, Gtf3c4, Gusb, H1f1, H2ac4, H2bc3, H3c1, H3c2, H4c16, H4c2, H4c4, H4c8, Hdgf, Hk2, Hspa9, Hspd1, Ifrd2, Igkv1-88, Igsf8, Impdh2,
Ipo5, Ipo7, Islr2, Itgb1, Kat2a, Kpnb1, Lap3, Larp1, Ldha, Lrrc58, Ltbp4, Mki67, Morf4l2, Mxd4, Myb, Mybbp1a, Naa50, Naca, Nacc2, Nap1l1, Nedd4, Nhp2, Nifk, Nme1, Noa1,
Nob1, Noc2l, Myc, Nolc1, Nop16, Nop2, Nop58, Npc2, Npm1, Nucleolin, Nudcd2, Nutf2-ps1, Ola1, P4hb, Pa2g4, Pabpc1, Paics, Pcbp1, Pgam1, Pgd, Phgdh, Pkd1l3, Pkm, Plp2, Plxnb2,
Pold2, Polr1b, Pop1, Ppa1, Ppan, Ppat, Prkar2b, Prmt5, Psat1, Pus7, Rack1, Rag1, Ran, Rcc2, Reln, Rpl10-ps3, Rpl14, Rpl15, Rpl18, Rpl19, Rpl22, Rpl23, Rpl23a, Rpl27a, Rpl28,
Rpl28-ps1, Rpl3, Rpl32, Rpl35rt, Rpl36a, Rpl4, Rpl6, Rpl7a, Rplp1, Rps12-ps3, Rps18, Rps19, Rps2, Rps23, Rps26, Rps28, Rps3, Rpsa, Rrp1b, Rrp7a, Rsl1d1, Rtcb, Ruvbl1, S100a6, Scd2,
Serbp1, Sfxn1, Shmt2, Slc16a1, Slc19a1, Slc7a5, Slc7a6, Smarcc1, Smco4, Smtnl2, Smyd2, Sox4, Srm, Steap3, Suclg2, Syncrip, Taf1d, Tagln2, Tarbp1, Tcp1, Tfap4, Tfdp1, Tfrc, Thg1l, Thop1,
Tkt, Tomm20, Top2a, Tpi1, Trim28, Trp53inp1, Ttll12, Tubb2b, Twnk, Uba52, Ubqln4, Uck2, Uhrf1, Umps, Utp4, Vdac1, Vim, Wdr12, Wdr3, Wdr43, Xpot, Xrcc1, Ybx3, Zfas1, Zmynd19

Down-regulated or lower (250):
Gvin-ps6, Klf7, Clcf1, Tasl, Ms4a4b, 9930111J21Rik1, Slc9a7, Iglc2, Galnt6, Pgap6, Iglv3, Gimap8, B4galnt1, Bcl2, Shisa5, Map3k1, Zfp943, Iglv2, Cd84, Rasgef1b, Rictor, Cyp4f18, Parp8, Samsn1, Cd69,
H2-DMb1, Tmed8, Trim7, Dusp4, Pgap1, Jade2, Icosl, Alcam, Sipa1, Inpp1, Sap25, Arrb1, Magi3, Nfkbiz, St8sia4, Gimap3, Ptprc, Gm45234, Cd53, Bicral, Iglv1, Zfp36, Btla, Arid5a, Bhlhe40,
Tbc1d17, Dstyk, Suco, Mindy2, Gab3, Arhgap25, Ripor2, Cnr2, Cd22, Dock10, Antxr2, Cast, Skil, Cnot12, Nfkb2, Marchf1, Cd180, Rasa2, Calcrl, Gimap5, Pacs1, Sp4, Dennd1c, Ms4a6c, Gsn,
Lats2, Ube2l6, Jak2, Camk2d, Ciita, Eeig1, Zcchc7, Gm14681, Stap1, H2-Q5, Cnn2, Cdyl2, Pou6f1, Tesk1, Gm8369, Setbp1, Sema4d, Bmp2k, Cdkn1b, Man1a, Akt3, Dusp6, Helz2, B3gnt7, Map3k19,
Akap13, Tnik, Tank, Ppp1r16b, Tbc1d14, Zbtb18, Zdhhc18, Ighv6-3, Nfkbie, Cd200, Rnase6, Kynu, Nfkbia, H2-Q7, Gad1, Slfn8, Cxcr5, Egr3, Gpr174, Retreg1, Zfp608, Grap2, Herc3, Gm11346, Mdfic,
Arhgap24, Pbxip1, Ighj1, Rufy3, Lasp1, Dennd2d, Sh2b2, Rras2, Gm5281, Dock11, Hivep2, Sh3bp2, Ms4a4c, Il10rb, Baz2b, Mapk11, Irak2, 4930523C07Rik, Gvin2, Spns2, Zc3h12a, Zbtb4, Slc4a11, Zfp758, Gimap6,
Lbh, Sell, Neurl3, Hcrtr2, Gbp9, Il21r, Gcnt1, Micall1, Tlr1, Grap, Il4ra, Secisbp2l, Lmo2, Filip1l, Sh2b3, Xylt1, Lrch1, Ell3, Gimap7, Map3k3, Mif4gd, Pde4b, Rassf2, Fcmr, Themis2,
Tgfbr2, Il2rg, Tagap, Peli1, Cr2, Gimap9, Map3k8, H2-Q6, Itpr3, Ephx1, Klf6, Gbp4, Hvcn1, B3gnt8, Fchsd2, Adrb2, Nemp2, Tuba1a, Abhd2, Chd2, Ighd, Enpp1, Bank1, Aff4, Birc3,
H2-Ab1, Trim56, Phf1, Bend5, Cd83, Mylip, Rara, Traf1, Rrad, Plekhg2, Phlpp1, Gm12258, Il27ra, Pdcd1lg2, Ccr6, Mef2c, Pxk, Cers4, H2-Ob, Fcer2a, Rnf145, Fmnl3, Dclk2, Gpr18, Gpr183,
Sh3pxd2a, Pigv, Stk17b, Evl, Nab2, Prr14, Fgd3, Rasgrp3, Relb, Bcl3, Trp53i11, Lamb3, Ptpn14, H2-DMb2, Plekho1, Nfatc1, Foxj2, Tent5a, Ptk2b, Jak1, Soat1, Pxdc1, Cbx7, Ltb, Scml4

Study: GSE154108
